Organism: Homo sapiens
Source: ChEA3 benchmark signatures
Content: genes that go up after a single transcription factor is knocked out, knocked down or overexpressed (GEO study)

Genes (282):
AVL9, CCDC126, SNORD13P2, PKIA, CLDN16, BNIP3, CCS, SND1-IT1, REEP6, SNORA9, JUN, SNORA20, GLRA4, ANKS6, SLC6A6, SNORD54, GRK5, FAM230A, RSPH10B, HMBS, PSME2, CCNG2, ELAPOR1, PFKFB3, PPFIA4,
GAGE2E, WWC3, FJX1, MIR570HG, F3, MFAP3L, DPPA3P2, TBC1D3H, RHPN2, POLG2, PLLP, COA1, PTPRB, RNU1-3, TMEM126A, SLC1A3, TXNIP, KDM3A, SNORD115-17, SLC47A1, NRN1, BARX1, NBPF14, SNORD115-9, SNORA38B,
ST3GAL3, RBAK, SNORD115-6, OC90, SNORD115-29, P4HA1, PMFBP1, HILPDA, SLC35D4, LOX, SNORD115-19, OR5P3, IL17RD, MB21D2, SSTR1, RHOF, ZNF204P, RCOR2, ADAMTS20, SNORA67, P4HA2, PLEKHO1, OVGP1, AGBL4, COX6C,
VTRNA1-1, HK2, MARCHF8, ITGB8, PRELID2, FOSB, TMPRSS11E, STC2, SNORD59B, PSMB6, BHLHE40, RNU5D-1, ATP6V1C2, OLFM2, RAD54L2, IL6R, RNF122, LRP4, ANKRD36, TMEM255A, ATP5MK, FOS, PLOD2, UGGT2, SNORD50B,
SERINC5, SNORD115-1, CCM2, TRIM60, FAM120C, DTX2, ZP3, OVCH2, CDKL4, PPP2R5B, YPEL1, STC1, CNR1, SH3PXD2B, SNORD21, SNORD115-43, NCBP2, RIMKLA, TMSB15A, EFNA4, MFSD2A, TRIM49C, MYBL1, LRRC39, PRORSD1P,
SNORD61, SNORD36B, SNORA69, SNORD115-39, SNORD53, TMEM106C, SLC5A9, MIF, MAPK9, SNORD45C, CXCR4, CALB1, MAP3K13, ADAP1, PYGM, GJB7, NKAIN1, TBC1D3, NFE2L3, LRFN5, EGR1, OR2D2, SNX10, SPAG4, SNORD115-26,
RPS13, STMN2, MBD3L2, GREB1L, SNORD115-38, PFKFB4, SNORD115-36, NBPF15, TNFAIP3, SNORA14B, MIRLET7F1, PROCR, NGDN, OR5P2, FAM230C, VIPR2, SLC2A1, TMSB4X, SLC66A3, ATP7A, SNORD45B, KBTBD7, SLC9A6, DNALI1, PAK3,
TCL1B, SEPTIN3, MAPRE3, GSTM3, IFITM1, BHLHE41, SNORA19, KLHL24, NELL2, SNORA68, SNORD115-16, SMG1P5, CLHC1, NBPF19, SELENOM, ZNF487, SNORA60, SCP2, VEGFA, DPYSL5, CCR4, SNORA14A, DUSP10, HNRNPA2B1, H2BW4P,
PCDH11X, DDIT4, BACE1, GDF15, SNORD50A, CYP2C18, APOOL, DCAF10, EFNA3, NBPF8, VPS8, ST8SIA4, AGPAT4-IT1, SLC4A5, ADCY10P1, ITGA2, GABRE, TRIM43B, FAM171A2, ABCC5, SNORD115-44, SLC9B2, MIGA1, ABCA1, RND1,
SLC7A5P2, NBPF9, CCL26, RNU1-28P, DST, MALAT1, PLIN2, GET4, CCND1, INSIG2, COXFA4, SMG1P1, TBC1D3B, SPINK1, KLHDC8B, SNORA3A, TRA2A, ERVH-4, CCDC169, EIF5A2, GRAMD4, P3H2, KLHL8, SEMA4A, HAS2,
DNAH11, SNORD115-20, OR4F29, SEMA5A, TMEM45A, FBP1, ADCYAP1R1, SNORD115-22, SNORD104, BEND5, PM20D2, GABRQ, SYT13, SUN1, CR1L, ITGA5, TMEFF2, SNORD15B, ACTN2, FAM162A, RBM41, FOSL2, ZNF292, GPR50, WDR4,
PIK3AP1, SCARNA7, TMSB4XP6, H2AC4, MIR15A, DPPA3, NBPF12

Experiment: TET2 DEPLETION HUMAN GSE51901 CREEDSID GENE 2988 UP
